Gene list: UMB-32
Species: Homo sapiens
Database: Enrichr library LINCS L1000 Chem Pert Consensus Sigs
Set type: genes differentially expressed after treatment with a drug or compound
Resource: https://maayanlab.cloud/sigcom-lincs/#/Download

Up-regulated or higher (246):
TLR4, NR2F2, GMPR, PTPRCAP, PCYOX1L, TLE4, CDK1, PTGER4, ATP9A, CD38, CCL19, S100A6, TMEM165, NAV2, MMP7, KLRB1, RGS4, DUOX2, ZNF589, GPI, CDKN2A, LAPTM4B, CR2, AKAP12, LXN,
PPP3CB, STAP1, AKAP9, APOBEC3G, MCM6, CCDC86, EPHB2, NR3C1, NOTCH2NLA, MSH2, NRCAM, POU2AF1, CHI3L1, RRM2, CTSW, LCN2, SRGN, ALG6, PLAT, RAD51C, CD2, CNPY3, CD22, IL2RG, RCN1,
TPST2, HLA-DOB, PTCH1, VLDLR, DNM1, CROT, GZMB, RUFY3, CHPT1, VWA8, PRKAR2B, ZDHHC17, DLD, DMXL1, NNT, LY75, LGALS2, CHMP4A, MINPP1, WFDC2, VIM, KCTD12, NR4A1, RRBP1, MMP9,
FEZ2, TARBP1, RAB40B, COL4A3, PLBD1, MMP12, ABCA2, RNFT1, QPCT, PGGHG, EML3, NMT2, TSC22D1, VNN1, PDGFRA, MYCL, SPG11, SFRP4, ASRGL1, ITK, SCPEP1, NDUFB2, TRIM37, STUB1, PRF1,
CXCL13, IKBKE, ABCA8, MYOF, CDO1, PDE4D, NOTCH2, RGS13, SLC25A6, CD8A, OGFOD3, AGK, ACADVL, OFD1, HOXB2, GZMK, GALC, CITED1, NAV3, CST7, SNAP23, GJA1, PRDX2, HTR3A, NEDD9,
SYNE2, ZWINT, PRKACB, ENO2, PCP4, FADS3, ENTPD4, LRRC17, SMURF2, ALDH5A1, DGKZ, BCL11A, GPD1L, TIA1, CXCL9, ITGB1BP1, ZNF518A, TBX3, FAM3C, KLRK1, SGK1, ADH5, ATAD2, WSB1, NKG7,
NSMCE4A, SCGB2A1, BLVRA, MAOA, RHOB, PIN1, RELN, COL6A3, TM2D1, NCAPD3, PTPRM, PCDH9, NDUFS1, ADI1, PRR7, LGALS3, ZEB1, JCHAIN, DCXR, KRT7, RAD54B, G3BP1, GNLY, LPAR1, LYPD1,
FHOD3, CEACAM7, CADM1, G0S2, EGR3, DPAGT1, GEM, PKIA, UBE2J1, KLK3, SYNE1, CYBC1, RHOBTB3, CD96, VRK2, DMAC2L, DNAJA3, ID4, MBNL2, FAM171A1, ZBTB20, NID2, MYBL1, PYGB, PTGDS,
ABCB1, STAT1, OAT, DMTF1, CTSB, ALDH2, CPNE3, SORD, ATP8A1, APPBP2, TACSTD2, APOL1, CASD1, MUC4, APMAP, CD9, ENC1, KANK1, SERPINB1, MT1F, OLFM4, ELP1, PARM1, SHROOM2, GBE1,
DLC1, DCN, CAPN2, GSTK1, PLD3, LOXL1, PIK3R1, DNAJC10, ADAMDEC1, JMJD6, NUDT4, TMX4, MLPH, TSHR, HBD, MZB1, STXBP3, MME, PLA2G2D, KLRF1, GZMA

Down-regulated or lower (250):
ABHD6, ACLY, ACOX2, AHNAK2, AHSG, AMDHD2, ANGPTL2, APOA1, APOA2, APOB, APOC3, AQP1, AQP3, ARHGEF2, ARHGEF4, ASPN, AURKA, AZGP1, BAG3, BBOX1, BCAT1, BDH1, BGN, CA2, CALM3,
CCL8, CD93, CDHR5, CDKN1A, CEACAM6, CFB, CFD, CGA, CLTB, CNBP, COL10A1, COL15A1, COMP, COQ8A, CRABP2, CRCT1, CRYBG1, CST6, CTNNB1, CTSV, CTSZ, CXCL5, CYBRD1, CYP1B1, DBI,
DHCR24, DPYSL2, DRAM1, DSC2, DSC3, DSG1, DSG3, DUSP7, EBP, ECM1, EDNRA, EFNA1, EIF5A, ENPEP, ERG28, EVI2A, F13A1, FABP5, FABP7, FADS2, FBLN2, FBN2, FBXO11, FCGR2A, FCGR2B,
FCGR2C, FCGRT, FDFT1, FDPS, FGFBP1, FGFR3, FGG, FOLR1, FSCN1, FST, FZD5, GAS6, GDPD3, GMFG, GPATCH8, GSTA1, HERC5, HMGCR, HMGCS1, HMGN3, HOMER3, HSD17B2, HSD17B7, HSPA2, ICAM3,
IDI1, IER5, IFIT1, IFITM1, IFRD2, IGF2BP3, IGSF3, IKZF1, IL17RB, IL1RN, INAVA, INSR, IRS2, ITGA5, JAM2, JUP, KCNN3, KIF14, KLF4, KLK5, KMO, KRT16, LAMP3, LDLR, LGALS4,
LMO3, LOX, LRRFIP1, LY6E, MAFB, MALL, MARCKS, MFAP2, MFAP4, MFAP5, MGLL, MLF1, MN1, MSMO1, MSR1, MTA1, NFE2L2, NGRN, NKX2-2, NMI, NSG1, NT5E, NUPR1, OLFM1, OLFML2B,
OLFML3, PABPC3, PCDH17, PDGFC, PDLIM2, PEG3, PHLDA1, PI3, PKP1, PLK1, PLVAP, PNMA2, PNOC, PODXL, POSTN, PRKCB, PROM1, PRSS8, PSMB8, PTPRZ1, QPRT, RAB11FIP1, RAB25, RAB38, RAMP1,
RBM34, RBM47, RGCC, RGS10, RHOD, RIN3, RPL39L, S100A14, S100A7, SCARB1, SCD, SCEL, SERINC5, SERPINB2, SERPINE2, SERPINH1, SERPINI1, SFTPC, SFTPD, SIRPA, SLC1A1, SLC24A3, SLC2A5, SLC39A14, SLC3A2,
SLC43A3, SLC7A11, SLC7A7, SLPI, SORBS3, SOWAHC, SOX11, SPINK5, SPINT1, SPINT2, SPRR1A, SPRR1B, SPRR2B, SPRR3, SQLE, ST6GAL1, STK26, TENT5A, TF, TFF2, TFG, TGFA, THBD, THBS2, THBS4,
TIMP3, TM4SF1, TM4SF4, TM4SF5, TMEM100, TMEM45A, TNFAIP6, TNNT1, TPBG, TRAF3IP2, TRIM14, TUBA4A, TYRP1, UBE2E1, UBXN7, UPP1, VSIG4, VWF, WASF1, WASF2, YY1AP1, ZFP36L1, ZIC1, ZMYM2, ZNF165
